Tacrine-24 mg/kg in Water-Rat-Heart-3d
Rattus norvegicus, Enrichr library DrugMatrix

Set type: genes differentially expressed in rat or human cells and tissues after a compound
Resource: https://ntp.niehs.nih.gov/drugmatrix/

Up-regulated or higher (377):
Pxmp4, Adamtsl4, Dmac2, Arl2bp, Dst, Wdr13, Wbp2, Rxrg, Uqcc2, Tmem65, Pik3ip1, Rnh1, Mdh1, Rfx7, Folr1, Akt1, Ugp2, Mrps7, Slc25a3, Ciapin1, Pdp1, Coa5, Lum, Cd1d1, Agpat1,
Timm21, Ak3, Inha, Khdc4, Urod, Bsg, Gstp1, Mrps12, Nnt, Fbxo9, Cs, Snx33, RT1-DMb, Ddx27, Lamp1, Prps1, Actn2, Cd36, Usp2, Ltap1, Sub1, Atp5f1c, Fitm1, Pln, Ctnnal1,
Atp6v0e2, Dennd2b, Ube2b, Cox17, LOC100910558, Gbe1, Dsp, Klf15, Ngdn, Macrod1, Scp2, Fbxw5, Mrps35, Ptpn3, Cox18, Laptm4b, Cul3, Arid2, Atp6v1c1, Mpdu1, Ddx50, Sar1b, Penk, Grpel1, Cavin3,
Ttn, Cd63, Glul, Pi4ka, Sae1, Hadh, Btbd1, Coq8b, Mvd, Ndufa5, Lamtor2, Lamtor1, Mgat3, Bag3, Psme4, Nptxr, Mrpl41, Pmpca, Hnrnpk, Mtarc2, Glod5, Zdhhc4, Psme1, Acadvl, Ndufa10l1,
Nme1, Thada, Podxl, Ypel3, Ldha, Ndufaf8, Ptgr1, Man2c1, Hadhb, Stat3, Amhr2, Ankmy2, Csde1, Txnip, Calm3, Bckdhb, Ivd, Urm1, Wdr83os, Neurl2, Pecr, Ppa1, Dars1, Aldh6a1, Dctpp1,
Herpud1, Sharpin, Ppp2ca, Tacr1, Mdh2, Ubqln1, Ldhb, Plk2, Park7, Pccb, Tnfsf12, Opa1, Npm1, Btbd10, Atp5f1a, Med1, Cyp51, Dusp2, Fth1, Tfam, Vdac3, Rnf10, Htra3, Ehd4, Cpt1b,
Naxe, Cox5a, Immt, Rnps1, Mmp14, Nsmaf, Trap1, Rock2, Exosc4, Sod1, Mrpl16, Hrc, Itga7, Nol3, Mrpl18, Rabl6, Sdhd, Hbs1l, Aoc3, Slpi, Doc2g, Marchf6, Cipc, Bhlhe41, Rbpms,
Golga4, Dmac1, Cxxc5, Trnt1, Tmem147, Sts, Ddc, Nap1l4, Aldh3a2, Ppfibp1, Sesn1, Psmd4, Irf7, Gsap, Tle5, Rnpep, Kat2b, Rhot1, Akr1a1, Ubl3, Il16, Fundc1, Ptp4a3, Prkra, Pyroxd2,
Arhgap21, Reck, Rraga, Cops9, Slco2b1, Psmc5, Auh, Dcn, Dram2, Rnf7, Shfl, Eif5, Stard7, Ddi2, Pole4, Morc3, Ndufb7, Mus81, Churc1, Atp5mc2, Dpp7, Hspa8, Poglut3, Mrpl28, Mapk6,
Snw1, Gnb1, Vps4a, Apobec1, Ube2j2, Prpf6, Afg3l2, Mgp, Terf2ip, Cpt1a, Mtus1, Sox18, Tmed2, Pgap6, Prdx2, Cisd1, Slc25a4, Atp5pb, Atp1b1, Mylk3, Echs1, Gabarap, Ccdc47, Nfe2l2, Tns1,
Atp6ap2, Adprhl1, Coq10a, Serf2, Golga7, Efr3a, Sdhb, Emc3, Coq7, Hprt1, Uqcrc2, Pdcd6, Plcg1, Jam2, LOC690109, Gpcpd1, Ptpn11, Zfand6, Idh3g, Mrps31, Cox14, Nr1d2, Eif4g2, Phospho1, Psmd2,
Atp5mc1, Pcbp1, Mapk1, Kansl2, Clu, Arrb2, Pxmp2, Acadl, Washc5, Acat1, Rere, Pdcl3, Pitpnb, Ppp1ca, Adora3, Atp5mc3, Ldhd, Tspan3, Msl3, Sptbn1, Tcp1, Cox10, Otud4, Kcna2, Egln1,
Tln2, Sumo3, Rfc1, Ndufa3, Psmc2, Cdc42, Ndufs2, Decr1, Fh, Napa, Rbbp7, LOC286991, Agl, Gpc1, Pfdn2, Anp32e, Timm23, C1qbp, Ndufs7, Jade1, Bzw2, Sirt5, Ucp2, Dlc1, Ubqln4,
Ap2m1, Higd2a, Tmem50b, Ndufb11, Ccdc141, Ywhag, Sorbs1, HIAT1, Tmem126a, Psma4, Acadm, Aifm1, Luc7l2, Fahd2a, Dnajc8, Tsen34, St3gal6, Smpd1, Cyp1a1, Vdac2, Maf1, Tmem38a, Rac1, Sephs2, Bri3,
Hibadh, Sf3b2, Rin2, Cdv3l1, Pts, Sln, Mrfap1, Copz2, Puf60, Isyna1, Retsat, Spink8, Dync1li2, Rps8, Zfhx4, Mat2b, Mavs, Psmd11, Acaa2, Uso1, Rnf114, Pnpla2, Itm2c, Ptcd3, Klf9,
Pigu, Mfge8

Down-regulated or lower (223):
Abra, Acads, Acta1, Acta2, Adgre5, Alas1, Alas2, Anxa1, Anxa5, Araf, Arap1, Arf4, Arf5, Atp5f1d, Atp5mf, Atp5po, Atp6v1f, Banf1, Bmal1, Bola3, Btf3, Btg2, Capn15, Casq1, Casq2,
Cav1, Cavin1, Ccn2, Ccng1, Cd48, Cdkn1a, Cfl1, Chchd3, Chchd4, Cidea, Ckm, Clns1a, Col4a1, Col4a5, Col5a3, Col6a1, Copa, Cope, Cox7b, Cryab, Csrp1, Ctla2a, Cycs, Dennd5a, Depp1,
Dhrs1, Dnpep, Dohh, Dot1l, Dstn, Dyrk2, Eef2, Ehd2, Eif4a1, Eif4e2, Eln, Enc1, Esam, Faap24, Fabp4, Fblim1, Fhl1, Fhl2, Fkbp1a, Fmc1, Fos, Fzd5, G0s2, Gask1b, Gja1,
Gmpr, Hacd1, Hcfc1r1, Hhatl, Hip1, Hk1, Hltf, Hopx, Hspb7, Hspb8, Hspe1, Ibsp, Idh3a, Igfbp3, Igfbp5, Il2rg, Irf2bpl, Kank1, Kdelr1, Kgd4, Klc4, Klf4, Kmt2b, Lamb1, Lamb2,
Ldb3, Ldhal1, Lhfpl6, Lmcd1, Loxl1, Ltbp4, Mag, Map1a, Marcks, Micos10, Mif, Mlip, Mpst, Mrpl17, Mrpl42, Mrps23, Mrps5, Msrb1, Mxd4, Mybpc3, Myh9, Myl3, Ndrg4, Ndufb10, Ndufb5,
Ndufv2, Nid2, Nit2, Nlgn2, Nme2, Nrep, Pabir1, Papss1, Pde4dip, Pdlim3, Pdpk1, Perp, Pfdn1, Pfdn5, Pfkm, Pgk1, Phlda1, Pkdcc, Pklr, Pkp2, Polr2f, Popdc2, Postn, Ppif, Ppp1r18,
Ppp1r3c, Prph, Psma5, Psmc4, Psmd6, Rab11a, Ran, Rbis, RGD1561181, Rhoc, Rnaset2, Rpl10, Rpl10a, Rpl23, Rpl29, Rpl32, Rpl39, Rpl6, Rps10, Rps11, Rps15, Rps17, Rps19, Rps6, Rpsa,
Sdcbp, Selenof, Septin2, Sert1, Sgcb, Slc35f5, Slc38a2, Slc48a1, Smad5, Snx3, Son, Sorbs2, Sparc, Sparcl1, Srsf11, Stmn1, Strn4, Swi5, Tagln2, Tardbp, Tfrc, Tgm2, Tln1, Tmem14c, Tmem41a,
Tnfrsf12a, Tnni3, Tnni3k, Tpm1, Tpm4, Tppp3, Tprg1l, Trim35, Tsc22d1, Ttc13, Tuba1b, Tubb4b, Tubb5, Ube2g2, Uqcrh, Vegfa, Vim, Vps51, Wsb2, Xirp1, Ybx1, Ybx3, Zfp36l1
